Top Endothelial Cell-Specific Genes In Humans And Mice PMID29892006
Mus musculus, Enrichr library HDSigDB Mouse 2021

Study: PMID:29892006
Set type: gene signatures collected for Huntington's disease research
Resource: https://www.hdinhd.org/

Genes (941):
A3galt2, A4galt, Abca4, Abcc6, Abcc9, Abcg2, Abhd14b, Abhd2, Ablim1, Abo, Ace, Ace2, Acer2, Acta2, Actg2, Actn1, Actn4, Acvrl1, Adamts10, Adamts12, Adamts9, Adamtsl2, Adar, Adcy4, Adm,
Adora2a, Afap1l1, Agrn, Agtrap, Ahnak, Ajuba, Akap12, Alas1, Alpl, Amdhd1, Ampd1, Anapc10, Angpt2, Ankrd37, Ano1, Ano6, Anpep, Antxr2, Anxa1, Anxa2, Anxa3, Anxa7, Aoc3, Ap3s1, Apcdd1,
Aplnr, Apold1, Aqp11, Arap3, Arhgap18, Arhgap29, Arhgap42, Arhgef15, Arhgef5, Arl4a, Art3, Asb4, Aspn, Atox1, Atp10a, Atp10d, Atp2a3, Avpr1a, Axin2, B3gnt2, Bag2, Bambi, Banf1, Batf2, Bcam,
Bcl2l10, Bcl6b, Bgn, Bmpr2, Bmx, Bnip2, Bnipl, Bpifb1, Bsg, Bst2, Btnl9, C1qtnf9, C2cd2, C7, Calcrl, Cald1, Calu, Capn12, Capns1, Card10, Carmn, Casp12, Casq2, Cast, Castor1,
Cav1, Cav2, Cavin1, Cavin2, Cbfa2t3, Ccdc125, Ccdc141, Ccdc68, Ccl19, Ccm2l, Ccn1, Ccn2, Cd109, Cd151, Cd248, Cd2ap, Cd320, Cd34, Cd40, Cd55, Cd93, Cda, Cdc42ep3, Cdc45, Cdh5,
Cdk2, Cdkn1a, Cdkn1c, Cdkn2b, Ceacam2, Cebpd, Cemip2, Cenpp, Cfhr4, Cfi, Cgnl1, Chmp3, Cimap1b, Ckmt2, Clca2, Clcnkb, Cldn5, Cldn6, Clec14a, Clec1a, Clec1b, Clic5, Clic6, Cmtm8, Cngb1,
Cnn2, Cnot12, Cnot6l, Cobll1, Col14a1, Col28a1, Col4a1, Col4a2, Col4a3, Col7a1, Colec12, Cox4i2, Coxfa4l2, Cpa1, Cpne8, Cr1l, Cracr2b, Crem, Crim1, Crip1, Crip2, Cripto, Crybb3, Crybg1, Crybg3,
Csf3, Csrnp1, Csrp2, Ctbs, Ctnna1, Ctnnb1, Ctnnd1, Ctsw, Cxcl11, Cxcl12, Cxcl3, Cyp39a1, Cyp8b1, Cysltr2, Cyth3, Cyyr1, Dab2ip, Dach1, Dbh, Ddx47, Ddx60, Degs2, Dennd2c, Dennd3, Depp1,
Des, Dhh, Dipk2b, Dlc1, Dll4, Dnah3, Dnah6, Dnase1l1, Dock6, Dock9, Dok4, Dram2, Dsp, Dynlt3, Dysf, E2f7, Ebf1, Ebf3, Ece1, Ecm1, Ecm2, Ecscr, Edar, Edn1, Edn3,
Ednra, Efna1, Egfl7, Egfl8, Egflam, Ehd2, Eif2ak2, Elf2, Emcn, Emp1, Eng, Enpep, Eogt, Epas1, Epha2, Ephb4, Ephx3, Epor, Eps8l2, Erg, Esam, Esm1, Esyt1, Esyt2, Ets1,
Eva1c, Exoc6, F2r, F2rl3, Faim, Fam110d, Fam124b, Fam162b, Fam187b, Fam43a, Fbln2, Fbln5, Fbxo39, Fcho2, Fendrr, Fgd5, Fgfbp1, Fhl5, Filip1, Fli1, Flna, Flnb, Flt1, Flt4, Flvcr2,
Fmo2, Fmo3, Fn1, Fndc3b, Fosl2, Foxc1, Foxf1, Foxf2, Foxl1, Foxl2, Foxp1, Foxq1, Foxs1, Frmd6, Fry, Frzb, Fxyd5, Fzd4, Fzd6, Gabre, Gadd45a, Galnt15, Galnt18, Garre1, Gata2,
Gata3, Gbp11, Gbp2b, Gbp7, Gch1, Gcnt2, Ggt1, Ggt5, Gimap1, Gimap3, Gimap4, Gimap6, Gimap7, Gimap8, Gipc3, Gja4, Gja5, Gjc1, Glyatl3, Gnai2, Gng11, Gng5, Golim4, Gpc3, Gpcpd1,
Gper1, Gpihbp1, Gpr20, Gpr4, Gprc5a, Gprc5c, Grb10, Grb7, Grk5, Grp, Gstt2, Hapln3, Hdac7, Heg1, Helz2, Hes1, Heyl, Hhat, Hic1, Higd1b, Hilpda, Hipk3, Hmcn1, Hmgcs2, Hpcal1,
Hrct1, Hspa12b, Hspb1, Hspb2, Hspg2, Hyal1, Hyal2, Icam2, Id1, Id3, Ifi27l2b, Ifi35, Ifi44, Ifi44l, Ifih1, Ifit1bl1, Ifitm1, Ifitm2, Ifnar1, Igf1r, Igfbp1, Igfbp7, Igsf5, Il15, Il17rd,
Il17re, Il18r1, Il1r1, Il27ra, Il2ra, Il2rg, Il6, Impdh1, Ing1, Insr, Ipo11, Iqgap1, Irf6, Irf7, Irf9, Irx3, Isg15, Ism1, Isyna1, Itga1, Itga11, Itga4, Itga6, Itgb1, Itih5,
Itm2a, Itpr1, Itpr3, Izumo1, Jag1, Jag2, Jcad, Kank2, Kank3, Kank4, Kcne3, Kcne4, Kcnj15, Kcnj8, Kcnq1, Kcp, Kctd9, Kdr, Kif26a, Klf11, Klf2, Klf4, Krtap9-21, Lalba, Lama4,
Lama5, Lamb1, Lamb2, Lamc1, Lats2, Layn, Lcn2, Ldlrad3, Lef1, Lepr, Lipc, Lmna, Lmntd1, Lmo2, Lnx2, Loxl2, Lrg1, Lrp8, Lrrc17, Lrrc32, Lsr, Ltbp4, Ly6e, Ly6g5c, Ly75,
Lypd2, Lzts1, Madcam1, Magix, Mall, Mansc1, Maoa, Map4k2, Mapk12, Marchf2, Marveld2, Matn3, Mcf2l, Mecom, Megf6, Meox1, Mettl27, Mfsd2a, Mfsd6l, Mgp, Mir150, Mlkl, Mmp25, Mmrn1, Mmrn2,
Mnmip1, Mob2, Mocos, Mospd1, Mpp7, Mprip, Mpzl1, Mrpl1, Mrtfb, Msrb3, Msx1, mt-Atp8, mt-Td, mt-Te, mt-Tf, mt-Tg, mt-Tk, mt-Tq, mt-Tr, mt-Ts2, mt-Tv, Mtus1, Muc13, Mustn1, Mx2,
Mxra7, Myadm, Myct1, Myh11, Myh9, Myl12b, Myl6, Myl9, Mylk, Myo1b, Myo1c, Myocd, Myof, Myzap, N4bp3, Nags, Nampt, Nbdy, Nbeal1, Nectin2, Nes, Net1, Neurl2, Nhsl2, Niban1,
Niban2, Nid1, Nid2, Nkd1, Nkd2, Nlrc3, Nlrc5, Nmi, Noc3l, Nod1, Nodal, Nos2, Nos3, Nostrin, Notch3, Notch4, Notum, Nox4, Npr1, Nrp1, Nsmce1, Ntan1, Nts, Nxn, Nxpe2,
Ocln, Ogn, Olfml2a, Omd, Osbpl9, Osmr, Ost4, Ostc, P2ry14, Palm, Palmd, Paqr5, Parp14, Parp9, Parvb, Pawr, Pcdh1, Pcdh12, Pcdh18, Pck1, Pdcl3, Pde4c, Pde5a, Pdgfd, Pdgfrb,
Pdlim1, Pdlim7, Pear1, Pecam1, Pgf, Pglyrp1, Pgm5, Phactr2, Phldb2, Pir, Pkhd1, Pkig, Pkn3, Pla1a, Pla2g2f, Plcb4, Plec, Plekhg2, Plekhg5, Plk2, Plp2, Plpp6, Pls3, Pltp, Plxnd1,
Pmaip1, Pml, Podxl, Polk, Pomp, Ppbp, Ppfibp1, Ppic, Ppm1j, Prelid2, Prkch, Prkd2, Prnd, Procr, Prom1, Prop1, Prorp, Proser2, Prss23, Prx, Psma8, Psme1, Psme2, Psors1c2, Pten,
Ptgdr2, Ptges, Ptgis, Pth1r, Ptp4a3, Ptpn12, Ptpn14, Ptprb, Ptprg, Ptprk, Ptprm, Pygo2, Rab11fip1, Rab13, Rab42, Rad54b, Rai14, Ralb, Ramp2, Rarres2, Rasd1, Rasgrp2, Rasip1, Rasl12, Rassf3,
Rassf9, Rbms1, Rbms2, Rbpms, Rbpms2, Rd3, Reck, Rell1, Rem1, Rergl, Ret, Rflnb, Rgs5, Rhoa, Rhobtb1, Rhoc, Rhod, Rhoj, Ripk1, Ripor1, Ripply3, Rnf125, Rnf144b, Rnf183, Rnf185,
Rnf19a, Rnf213, Robo4, Rp1, Rp1l1, Rph3al, Rpl34, Rpl35rt, Rpl38, Rps5, Rps6ka2, Rps7, Rras, Rsad2, Rsu1, Rtp3, Rtp4, Runx1t1, Rybp, S100a10, S100a11, S1pr3, Samd9l, Sav1, Saysd1,
Scarb1, Scarf1, Scgb3a1, Scn4a, Sebox, Sele, Selp, Sem1, Sema3c, Sema3g, Sema4c, Sema7a, Septin10, Serf2, Serpinh1, Sertad1, Sgms1, Sgms2, Sgpp2, Sh2d3c, Shank3, She, Shisa5, Shld1, Shroom1,
Shroom4, Sigirr, Sik1, Sin3a, Sinhcaf, Siva1, Six1, Slc12a7, Slc16a1, Slc16a11, Slc16a2, Slc16a4, Slc19a1, Slc19a3, Slc22a2, Slc22a8, Slc25a24, Slc25a39, Slc2a1, Slc30a1, Slc30a7, Slc31a1, Slc35f2, Slc38a11, Slc38a5,
Slc39a10, Slc39a8, Slc40a1, Slc43a3, Slc52a2, Slc52a3, Slc5a6, Slc67a1, Slc6a12, Slc6a6, Slc7a1, Slc7a5, Slc9a4, Slco2a1, Slfn5, Smad6, Smagp, Smco2, Smco4, Smoc2, Smtn, Snai1, Snai2, Snord35b, Snrk,
Socs2, Sorbs2, Sos1, Sox13, Sox17, Sox18, Sox7, Sp1, Sp100, Spaar, Sparc, Spata25, Spata6, Specc1l, Spesp1, Spock2, Spon2, Sptan1, Sptbn1, Srarp, Srgn, Srms, St3gal1, St6galnac1, St6galnac2,
St8sia4, St8sia6, Stap2, Stard13, Stard6, Stard8, Stc1, Steap4, Stk3, Stk38, Stom, Stra6, Sult1b1, Sult1c2, Susd2, Suz12, Syde1, Syne2, Synm, Synpo2, Syt15, Tagln, Tagln2, Tamalin, Tanc1,
Tap1, Tax1bp3, Tbc1d2, Tbc1d4, Tbx1, Tbx15, Tbx18, Tbx2, Tbx3, Tbx4, Tbxa2r, Tcaf2, Tcea3, Tcf23, Tcf7, Tcim, Tdrp, Tead2, Tead4, Tecrl, Tek, Tesl2, Tfpi, Tfpi2, Tfrc,
Tgfb1i1, Tgfbr3, Tgm2, Thbd, Thsd1, Thsd4, Tie1, Timp1, Timp3, Tinagl1, Tjp1, Tm4sf1, Tmem123, Tmem140, Tmem154, Tmem204, Tmem252, Tmem45b, Tmem88, Tmigd1, Tmod3, Tmsb10, Tmtc1, Tnfaip1, Tnfaip8l1,
Tnfrsf10b, Tnfsf10, Tnk1, Tns1, Tns2, Tnxb, Topors, Tpk1, Tpm1, Tpm2, Tpm4, Trabd2b, Tram2, Trim16, Trim56, Trim6, Trim69, Trip10, Trpc3, Trpm6, Tsc22d1, Tsc22d3, Tspan18, Tspan9, Ttn,
Twist1, Uaca, Ubald2, Ube2l6, Ube2s, Unc45b, Upb1, Uqcc3, Ushbp1, Usp18, Utrn, Vamp5, Vangl1, Vat1, Vcam1, Vcl, Vegfc, Vgll3, Vil1, Vim, Virma, Vsig2, Vwa1, Vwf, Wee1,
Wee2, Wfdc1, Wnt5b, Wwc2, Wwtr1, Xaf1, Xdh, Xiap, Ybx3, Yes1, Zap70, Zbtb10, Zbtb38, Zbtb46, Zhx1, Zic3
